Gene set: MEX3B
Species: Homo sapiens
Database: Harmonizome dataset LINCS L1000 CMAP CRISPR Knockout Consensus Signatures
Description: mex-3 RNA binding family member B. This gene encodes an RNA-binding phosphoprotein that is part of the MEX3 (muscle excess 3) family of translational regulators. The encoded protein contains N-terminal nuclear export and nuclear localization signals and is exported from the cytoplasm to the nucleus. The protein binds to RNA via two KH domains and also colocalizes with MEX3A, Dcp1A decapping factor and Argonaute proteins within P (processing) bodies. [provided by RefSeq, Oct 2012] (NCBI Entrez Gene Database, 84206)
Link: https://ncbi.nlm.nih.gov/gene/84206
Set type: gene perturbation
Association: gene-gene associations by differential expression of gene A following perturbation of gene B
Measurement: gene expression by L1000 assay

Increased expression (250):
HS2ST1 CXCL8 CEMIP IKBKE HEY1 AQP3 POSTN LRP4 PRAME PI3 CHAC1 TIMM22 RGS1 NEDD9 MMP7 GNAS CADM1 PRKCA ROBO1 KRT17 PMP2 PLEKHB1 MAL CXADR RELB
TYRP1 IL1RAP NRCAM SEMA5A FCGBP PPM1H RNASET2 PITX3 TNFAIP3 KRT7 PIEZO1 MT1F P3H2 DNAJC12 KCNJ16 ZIC1 PTPRZ1 CXCL5 GJA1 LXN ZMAT3 GPM6A MFAP3L ATF3 DKK1
SOX10 TACSTD2 GPM6B ALDH7A1 GSTM3 HAL GOLGA8A DHRS2 SGK1 MARCKSL1 WIF1 DMD RRS1 COL11A1 CCL20 S100B PRSS21 BCAS1 KYNU NCALD ITK EVI2A DLX2 NTM CSGALNACT1
ATP9A ARHGAP15 S100A10 JAG1 RGS4 CRELD2 COL5A2 BPHL CNR1 GBP2 SPATA20 GFAP SLC4A4 DDX11 SIK1 ABCC3 GAP43 PMEPA1 BCL2A1 CHI3L2 SPOCK1 THBS2 TSPO VIPR1 JUNB
CSPG5 HOMER1 RNF114 COMT DKK3 RUBCNL KRT5 FGF1 PDE4B BCAT1 SORD RGS20 PHACTR1 TNFRSF10B INHBA APBA2 CTBS SH3GLB1 ITPKB VEGFA MYO1C DCHS1 FOSB PLP1 TMEM158
EMP2 NPTX1 ITPRID2 LOXL2 HTRA1 MT1HL1 MT1H SULF1 LCP1 TRIM29 KCNJ15 LTBP1 IGFBP3 NR4A2 CNPY3 SRGN IRS2 TDP2 HSPA1A MT3 ACTA2 EDN1 SMC1A LRRN3 CEBPB
HDAC9 CACNA1A DTNA ITGAV NDRG1 LAMC2 MT1X SKAP2 LYPD1 GRIA1 LGALS3BP SNHG32 TNIK IFI44 PYGB DNAJA3 NPAS2 CX3CR1 MT2A ST8SIA1 IFRD1 SLCO1C1 LZTS3 ATP2B1 CLEC2B
MACIR CD7 CD44 PLPPR4 SH3BGR PADI2 MAGEA3 PDE4D SLC16A4 TAPBP CD55 PTDSS1 COTL1 VNN1 DIRAS3 GAD1 SPOCK2 IL7R TUFT1 RAB29 PCSK1 MFGE8 PLLP TCIM TCN1
TMED3 SAT1 PCYOX1L TCIRG1 SARAF PTPRM DCT RTN2 RGS10 EGR3 CD69 PPBP GPR137B C8orf33 CYP24A1 BTN3A3 NTRK2 LINC00623 ICOS JOSD1 RCAN1 MCUR1 STK10 POU4F1 RNF128
FCGR3B TSFM ACSL5 MYH9 KLRB1 BGN PIK3IP1 PUF60 BAALC EMID1 BABAM2 RPS27L HAMP MMP11 SLC2A3 ABCC1 GSS NVL CHI3L1 GPR65 ALOX5 ADSL RAI14 PARP8 COCH

Decreased expression (250):
FIS1, SSBP2, ENPP2, SELENOP, RNASE1, RGS5, SFRP1, DPYSL2, CLU, ALDH1A1, MYO5C, EIF1AY, CDC20, KANK2, KDM5D, FAM3C, TCF4, RPS4Y1, PDGFRL, HLA-DQA1, ADH1B, ALDH1A2, TBC1D9, LSM5, COL14A1,
BMP4, SERPINB9, CKS2, SETBP1, DPT, RBM47, MCOLN1, TGM2, ATP6V1D, CEACAM6, ALDH2, NFATC3, TNS1, DSE, XK, AKR1C3, CFH, RYBP, FXYD6, CLIC2, CCL19, ANPEP, MYH11, ANO1, HHEX,
DEPP1, IGF1, SERPING1, STK26, CYB5R2, ESR1, ZNF423, TNFAIP8, FBLN1, COXFA4L2, KRT18, SCGB1D2, LDB2, GAS6, FGL2, IGFBP6, PLCL2, VWF, TMT1A, GSTP1, TSPAN5, CYB5A, TMEM176B, CDS1, MARCHF8,
SPINK2, PTGIS, IGFBP2, OGN, BLNK, CXCL13, CFD, MYB, IMPA2, NBEA, CTSZ, RARRES2, DAPK1, TEX10, XPO7, GOLM1, HMGB3, SPARCL1, TRRAP, SLIT2, PTK2, ACSL1, RAB38, FUCA1, ISL1,
ARL4A, SIAH2, GUCY1A1, CCL13, CILP, CPOX, SLC16A1, CCNG2, F13A1, ERG, FGFR3, DUSP5, CEMIP2, POU2AF1, DIXDC1, ASRGL1, RESF1, DESI1, CD209, ADH1C, KRT19, RUFY3, OLFM4, FBLN2, TTR,
GBA1LP, MFAP4, ARHGAP44, OSR2, PLPP3, DNMT1, FGFR1, MTUS1, C1QA, INSR, ARPC1A, CD99, ELK3, RCAN2, PALLD, DCLK1, INSIG1, SCAF11, PRKCB, BHMT2, SKP2, ARID1A, SELENBP1, ATP5MF, HMGB2,
HMGB1, G0S2, PROM1, DEFB1, DDX3Y, FNBP1, MS4A4A, CISH, CDC34, POLR2L, ZDHHC11, COX7A1, AFF1, CD40, CTSG, EHHADH, MCM7, TSPAN13, MFAP5, CD93, TLK2, HOXC6, ACTB, CLEC3B, SYNE2,
PLN, STK39, HOXB2, HSPA4L, TOP2A, ADIRF, MZB1, PDAP1, FSD1, H1-2, REG3A, CKS1B, S100A12, PKD2, TPRKB, FAM117A, LRIG1, C1QB, MCM2, JCHAIN, BAD, MRPL12, MYCN, FCER2, C6,
TMEM70, CEP350, HSD11B1, TOX3, FXYD1, DENND4C, CHN2, SAP30, PLK1, EIF4G1, LYN, EVA1B, NELL1, ERH, RASL12, LTA4H, HOXA11, HPGD, SRSF1, RAB2A, CA2, HILPDA, LEPR, TFF3, UBXN6,
TBC1D1, AQP1, AKR7A2, LPCAT1, TTK, ZKSCAN1, ZBTB18, ECHDC3, WDR7, CHRDL1, EXPH5, SEPHS1, BCL2L1, CRABP2, CLMN, ABHD17B, NHERF1, ACAT1, HNRNPH2, DLGAP5, BSPRY, RETREG1, TLE4, TENT5C, KCTD12
